# AF-25-BS76_10uM

Organism: Homo sapiens
Source: Harmonizome dataset NIBR DRUG-seq U2OS MoA Box Gene Expression Profiles
Set type: drug perturbation
Association: gene-drug perturbation associations by differential expression of gene following drug perturbation
Measurement: gene expression by RNA-seq

Dose=10uM, Alectinib, ALK Tyrosine Kinase Receptor Inhibitors;Echinoderm Microtubule-Associated Protein-like 4-ALK Tyrosine Kinase Receptor (EML4- ALK) Inhibitors targeting ALK, EML4 (Novartis, 49806720)

Increased expression (200):
RPL19 RPL13A RPS2 ITM2C RPS19 FAU MRPL13 MT1E RPS18 TMSB10 EIF4EBP1 RPSA C19orf33 RPL7A BLVRB RACK1 S100A6 RPL23 PFDN5 RPL29 ATF4 FTH1 NUPR1 RPS9 CD63
RPS5 UPP1 RPL4 RPL15 COX6A1 RPL28 RPL37 RNF181 FTL MT2A EEF1D RPL31 PHLDA3 PHPT1 COX4I1 RPL38 PHGDH SLC25A6 RPL26 RPL3 NDUFS8 RPL12 GPX1 NNMT MZT2B
PSMB3 MYEOV BEX2 C12orf57 CDPF1 GPX4 RPS8 ATP5MC2 MYL12B MFAP5 SERF2 NDUFB11 SSR4 EIF3K BEST1 NDUFB4 RPL35A ALKBH7 RPS25 IFITM3 TXNRD2 RPL22 MYL12A NAXE SNRPD2
RPS24 TRIB3 BAX KIFC3 IFI27L2 RPL18A MRPL51 NDUFB9 POLR2G RPL8 CCDC85B GSTO1 NME1-NME2 RPS13 RPLP2 IL18 TAF10 PSMB4 AKR1A1 TMEM219 OCIAD2 RPL39L COX6B1 SF3B5 RPL35
LRRC75A TMEM258 RPL36 RAB32 TMEM147 TMEM134 ATP6V0B UQCC2 ETFB RPS7 TRMT112 MZT2A RPL11 SNAPC1 RSL24D1 KISS1 EIF1 AVPI1 ATRAID TSEN15 MRPL55 CYSTM1 FAHD2B NBEAL1 RPS21
YIF1B RPS27 RPL9 RPP21 GRINA MGST3 PSMB1 PRDX5 GRHPR ETHE1 TMEM256 AIG1 SAT2 PAGE2B PEX39 NME2 RPL18 UXT TPT1 GDF15 VIM TXNDC17 RPL5 NPC2 FAHD2A
CNPY2 MIEN1 EIF3F ERGIC3 CHURC1-FNTB CUTA SSR3 CLPTM1L NME4 S100A9 DDIT3 AURKAIP1 MRPL24 RPL10A LAMTOR2 AK5 EXT1 NDUFB7 TRIP6 RPS26 MRPL52 RPS3A RPL41 GLRX S100A10
TNFRSF12A RPS4X RPS27L RPL32 MCRIP1 CCL26 FKBP2 RPL27A RPS10 HS1BP3 CYFIP2 CUEDC2 NT5M ANAPC16 XAGE1A PAGE2 CEBPD CCDC142 CTSC CITED2 UBC SUN3 DRAM1 ELOB EIF3L

Decreased expression (195):
VPS72, TUBB, TUBB4B, KRT75, FUS, RRM2, TFDP1, MAGED1, DHRS2, CCT7, CENPM, PPM1G, LOC112694756, REXO2, PSMD2, HNRNPD, DNAJC5, EEF1A2, COL1A1, PDLIM7, POTEF, EWSR1, USP5, CRABP2, ENO1,
TK1, UBE2C, P4HA2, JPT1, EIF3B, XRCC6, SLC22A17, HDLBP, PDZD2, EIF3C, PPP4C, CSE1L, TACC3, HNRNPDL, NES, HNRNPA2B1, BIRC5, MYH9, EIF5AL1, EIF6, PRPF19, HNRNPAB, PRPF8, VCP, AP2M1,
MCM5, DNAJC8, PPP1CA, EDN2, PDXK, KRT17, HNRNPU, COTL1, CENPF, LSM7, ASL, TRIM28, CHD4, CALB2, PPP2R1A, MYL6, LRIG1, MYBL2, SNRPA, MXD3, CDCA3, MRGBP, PDLIM4, SAFB, TLN1,
SAP30BP, MCM3, NCAPH2, TMSB4X, MFAP2, TROAP, FKBP4, TUBA1B, NAP1L4, KRT8, HIRIP3, DNMT1, HDGF, SHCBP1, RBM10, CKAP5, THY1, PKMYT1, MTCH1, ELAC2, GNPDA1, RPN1, MCM7, PGK1, PNKP,
DNAJC11, HR, TUBA3C, NONO, SAFB2, HSP90AB1, ABCF3, ARHGEF40, KIF20A, AP1M2, SLC12A7, BCKDK, GINS2, WDR46, CRIP2, MED16, DBNL, HSPB1, RAD9A, XPO1, CBX1, PTMA, UBL4A, GSTM4, FIBCD1,
PRDX1, CIRBP, FANCD2, HCFC1, MTG1, MICOS10, ARF3, SLC33A2, INTS11, AURKA, TCF25, SCRN2, P3H1, TAFA5, TUBG1, DTYMK, SF3A1, AP2S1, STIP1, TSTD1, FOXS1, SERTAD3, COG4, ELAVL1, WDR18,
MKI67, MAGED4B, TMEM214, EPHB3, ADGRE5, KPNB1, CHTF18, COX8A, ESYT1, DAXX, HDAC3, TESK1, TRAIP, L1CAM, DENR, LRPAP1, GTF3C5, CDCA2, WDR62, GNAI2, ARF1, PFDN1, SNX5, SPAG5, UNC13D,
BCL2L12, HDGFL2, CDK11A, TBCD, NCOA3, NTMT1, EFHD2, FEN1, UBE2J2, UBA1, PMF1-BGLAP, HES6, EIF2S1, RBM3, ROGDI, TUBB2B, SURF4, NCAPD2, RRP36, ATP5MC1

Link: https://pubchem.ncbi.nlm.nih.gov/compound/49806720
